Down-regulated Genes In Hippocampus Of CBP KO Mice GSE107613
Mus musculus, Enrichr library HDSigDB Mouse 2021

Study: GSE107613
Set type: gene signatures collected for Huntington's disease research
Resource: https://www.hdinhd.org/

Genes (20):
- Scnn1a (sodium channel, nonvoltage-gated 1 alpha)
- Tdo2 (tryptophan 2,3-dioxygenase)
- Rgs4 (regulator of G-protein signaling 4)
- Crebbp (CREB binding protein)
- Penk (preproenkephalin)
- Ctxn2 (cortexin 2)
- Spink8 (serine peptidase inhibitor, Kazal type 8)
- Camkk2 (calcium/calmodulin-dependent protein kinase kinase 2, beta)
- Fxyd7 (FXYD domain-containing ion transport regulator 7)
- Rasd1 (RAS, dexamethasone-induced 1)
- Ano3 (anoctamin 3)
- Rgs14 (regulator of G-protein signaling 14)
- Trpc6 (transient receptor potential cation channel, subfamily C, member 6)
- Pantr1 (POU domain, class 3, transcription factor 3 adjacent noncoding transcript 1)
- Prdm5 (PR domain containing 5)
- Gpd1 (glycerol-3-phosphate dehydrogenase 1 (soluble))
- Igfbp4 (insulin-like growth factor binding protein 4)
- Camk1g (calcium/calmodulin-dependent protein kinase I gamma)
- Stac2 (SH3 and cysteine rich domain 2)
- Sv2c (synaptic vesicle glycoprotein 2c)
